ENAH
Homo sapiens, CM4AI KOLF21J CRISPRi Gene Perturbation Atlas, Harmonizome

Up-regulated genes (199):
AADACL4, ABRA, ACOX3, ADGRF4, ADH1B, ALDH5A1, ALOXE3, API5, ARHGEF7, ARMCX5-GPRASP2, ASB6, ATP6V1B2, AVP, AWAT2, BTBD16, BTG4, C11orf16, C17orf107, C1QTNF9B, C20orf204, C8G, C9, CA5A, CAVIN2, CCDC39,
CCDC40, CCDC42, CCDC68, CD200, CD79A, CD8B2, CFI, CGGBP1, CHRND, CIMIP3, COMP, CPSF4L, CPZ, CR1L, CREB3L3, CRYGB, CTBP1, CUL4A, CYGB, DDX27, DEFB119, DEFB134, DERL1, DIPK1C, DLK2,
DMTN, ERICH6B, ERRFI1, FAM170A, FAM240A, FBXL8, FCER2, FCRL2, FHL3, FLI1, FOXR1, FRG2C, GABRA4, GABRA6, GABRR1, GALNT5, GALNTL5, GAS2L2, GCKR, GGT6, GHRH, GLOD5, GLYATL1B, GOLGA6L4, GPR37L1,
GRIN1, GSC, GSTT4, H1-6, H4C14, HBD, HCRTR1, HINT2, HKDC1, HMGB4, HNF1A, ICAM2, IFT88, IL21R, IL2RB, KCNA1, KCNK9, KIAA1755, KIF4B, KLF2, KLHL35, KLRC2, KRT80, KRTAP10-3, KRTAP5-2,
LOC128125816, LRRTM2, LRRTM4, MAGEA10, MAGEA2B, MAGEB2, MAJIN, MARS2, MIIP, MYH13, MYH6, MYPN, N4BP3, NCF1, NDRG1, NKPD1, NKX3-2, NLRP11, NNMT, NPIPB8, NRXN2, OR10A2, OR51B5, OR56B2, ORM1,
OTOS, OTUD6A, P2RX2, PCDHA7, PCDHA8, PCDHAC1, PEA15, PEAR1, PENK, PGA5, PIAS1, PNMA5, POTEJ, PRR15L, PTGER1, PTGS1, PTPN22, PTPRF, RAX, RGS8, RHO, RHOXF2B, RLIM, RNF115, RNF213,
RNF222, RRAGC, S100A5, SAMD15, SAMD7, SCARA5, SDR16C5, SDR9C7, SERPINB8, SHBG, SKOR2, SLC12A3, SLC36A3, SLITRK1, SMPX, SPCS3, SPDYE8, SPI1, SPINK14, SPMIP11, SSX2IP, STEAP4, STXBP4, SUN3, TBPL2,
TBX20, TEKT1, THSD1, TMEM43, TMPPE, TMTC4, TPSB2, TREX2, TRIM29, TSPAN19, TTC22, TTC9B, TYW5, ULBP1, USP14, USP40, VCX, XKR3, YOD1, ZFP3, ZMAT1, ZNF560, ZNF7, ZNF831
